Gene set: CRCGN011_HEPG2_24H:K08
Species: Homo sapiens
Database: Harmonizome dataset Carcinogenome Chemical Perturbation Carcinogenicity Signatures
Description: vorinostat 10.01 um perturbation at 24 h in HEPG2 (Carcinogenome)
Set type: small molecule perturbation
Association: gene-small molecule perturbation associations by differential expression of gene following small molecule perturbation
Measurement: gene expression by L1000 assay

Increased expression (1000):
LGMN, MCOLN1, ST3GAL5, ALDOC, POLD4, TBC1D10C, HSPA1A, FOXO4, CDPF1, PLA2G15, STX1A, DNM1, ZDHHC6, PTPN1, ADRB2, H2BC21, ALAS1, TAC4, STXBP1, NUDT9, DFFA, H2BC12, CCND3, FCHO1, EGR1,
CARMIL1, BCL7B, GNAI2, HMOX1, STIMATE, ZFP36, HMG20B, PIK3R4, ARFIP2, NOSIP, LSR, CYCS, ATG2A, AMDHD2, SLC25A4, MALT1, ABCC5, RPS6KA1, TMCO1, TERF2IP, WIPF2, IFI6, STK10, CORO1A, DYRK3,
RPS6KB2, ABCF3, NOTCH1, GFOD1, DHDDS, NIT1, CLEC16A, LRPAP1, EPN2, CPM, UBE3C, TOP6BL, DNAJB1, SETD3, KIF5C, WDR47, PXMP4, FGD6, LAGE3, OTUD3, ORMDL2, PIK3C2A, PPARD, GOLGA7, RMC1,
TSPYL2, DUSP6, CNNM4, CYTH1, CCDC28A, PIK3R3, PHKG2, SNAP25, RUBCN, KDM3A, CALM3, RSU1, RBBP5, PRUNE1, C2CD2, PDE6D, INPP4B, IRF9, H2BC5, H2BC9, STAT3, MACO1, CGRRF1, TTC1, NR1H2,
ATP6V0B, TIPARP, ID2, ATP10D, TMEM50A, SIN3B, HECTD3, PRKCD, SPSB3, POLE2, TNFSF9, CAP1, YPEL5, CCDC92, TBPL1, CBR1, FASTKD5, UNC93B1, TCEA2, H2BC4, BNIP3L, H1-2, ATP6V1E1, ATP6V0C, GNB5,
ANAPC2, SMIM44, ATP6V1D, IER2, STAT1, CAB39, MSH5, SLC25A44, GRN, MTERF3, SLC46A3, GABARAPL2, TUFT1, RUNX3, SBDS, ZBTB48, ZCCHC14, COG7, HCFC2, ABCA7, CLPTM1, PPP2R5B, UFD1, GLO1, SCYL3,
LSM1, GNG7, COG2, TREM1, SAP130, UBE2W, GNA11, IP6K1, HPS5, CSRNP2, AAMDC, MAST3, AARS1, CTR9, CCL3L3, CRK, ASB6, ATG101, YJU2B, GMCL1, GPR137B, CNPY4, TTC13, SNAP29, EZR,
H2AC19, RAB11FIP1, PWWP3A, STUB1, SIPA1, SLC8B1, YIPF1, CATSPER2, IFI27, TEX2, GADD45B, SEMA6C, HPSE, TESK1, NFIL3, LSG1, ENPP4, PLCH2, EXOSC4, RASA4, KHDC4, OPLAH, RPS6KC1, TMEM127, SAP25,
STX5, CYP17A1, KCTD13, SSR3, GET1, MAGEH1, PPP1R13B, ARHGEF18, POLG2, MNAT1, CEP131, DCUN1D4, TRAFD1, HDAC3, UEVLD, SKIC2, KLHL26, STXBP2, HERC5, MYO9A, RASA4B, PPP1R16B, PSMD9, TRAPPC6A, HPGDS,
GTF2A2, INTS5, MAP3K3, PBXIP1, ANKHD1, GET3, HSPA2, GDI1, SIGIRR, SMTN, ACOT7, ASCL1, KCTD5, UPF2, PIP5K1C, GSDMB, TRAPPC14, SLC9A1, ZNRD2, IGFBP3, CACTIN, LIN37, WDR44, H2AB2, TREM2,
TDRD7, KIF2C, BRMS1L, SQSTM1, KCNK1, LDHC, AHDC1, PLSCR1, GPN3, SNIP1, GCDH, HSD17B14, TAF1C, RAB6B, FUCA1, ZFC3H1, OSTF1, FRS2, REL, PHF1, SPEG, ZMYM1, AQP5, TOR1B, SLC10A3,
ABHD8, RCE1, HSPA1B, CEBPZ, RND1, RNF216, INTS3, DHX29, L2HGDH, TNFRSF14, FBXW7, IFNAR1, SAFB2, NDUFV1, DKKL1, CALCOCO1, ZNF589, IZUMO4, FABP3, ADGRL1, CHMP5, PIAS3, IER5, RSF1, SAP30L,
GNS, NLGN3, OSTM1, ABCG1, PAFAH1B3, GSTP1, KLC3, TLE6, GOLGB1, RGPD1, GMPR, CALCOCO2, CRIPT, CACNA2D2, HINFP, CDK11A, ARID4B, RECQL4, CSNK1G1, USP20, DYNC2I1, MPHOSPH8, NCOA3, PCMT1, TMEM35A,
CYB5R1, NHERF1, GAS6, RNF31, MAPK8IP2, ACTR5, PFKM, ANKS1A, WFS1, TSPYL5, KCTD17, DLGAP4, PRPF18, ING1, APBB1, CCL4, CALHM2, TNFSF10, CD53, NTRK1, SLC25A20, TESK2, ZDHHC11B, TRIM62, TEAD3,
DNAJB5, PARP6, ABHD4, NFS1, RAB29, TMEM40, HERPUD1, MBD1, PPM1D, RER1, GPR162, HERC1, SH3BP1, HSPB8, GZMM, ULBP2, IQGAP1, ATG4B, HEXIM1, ATP6V0A1, SPCS1, VAMP7, LIAS, NSF, ATP6V0D1,
PPP1R10, DHX16, PRR14, PAIP2B, DNM2, USP15, ELP4, IDH3A, CASP9, DTX2, EHBP1L1, HLA-E, MTMR14, ARHGAP25, SMIM29, NCLN, FKBPL, VAV1, RENBP, EIF2B3, RRAGC, FAM117A, TUBA4A, PFKFB2, UBXN7,
GINS4, PLEKHO2, CCS, CRY2, NDRG4, ALX3, KDM5A, GM2A, LRP10, PANK4, ARHGAP4, MAP1LC3B, LEMD3, LAMC3, ISG15, FOXO3, MKNK1, KLF7, SERPINE1, ATP13A2, WIPI2, ACP5, CBX7, ANO10, CPSF4,
LTA, AVPI1, MX1, DPF1, ATF7IP2, UCN, CPT2, CDK7, NECAP2, SNX6, ELAVL3, GALNT6, LTA4H, APP, PPY, CALM1, TTBK2, IRF7, IRF3, PDE1B, GSTT2B, NPC1, MARK2, ARHGAP32, GBA3,
KIFBP, KIAA0040, EDC3, MOSPD1, UAP1L1, SIRT2, PPP6R1, PRMT7, DENND5B, TOLLIP, RPS6KB1, TTLL7, TCERG1, ARL3, SDK2, ATP6V1C1, ODF2, CARD10, INTS12, CAND2, ANKRD12, CDYL, PI4KA, PAQR3, THEMIS2,
ZNF205, SNTA1, DCTN3, RBKS, FBXO3, AKAP8, SF3B4, INSR, ZNF646, KLHL7, SRP54, ERGIC2, KIAA0319, PPFIA3, CMTR1, P2RY14, SHARPIN, LIMA1, ZBTB5, CMC2, DCAF10, KDM2A, ADIPOR1, GPHRA, CTSV,
PGGHG, CHERP, APBA3, TUBB4A, HDAC5, RMDN3, MYT1, PRR5L, EPHB1, ERCC1, ZFTRAF1, FUBP3, MYO9B, H2AC6, STAMBP, H2AC4, MICU1, RGS20, TTLL3, DDX46, RFNG, FAM131A, TM7SF2, CENPT, STIM1,
BCAS4, ZMAT3, ISYNA1, UBXN1, MED27, PIGQ, CACNA1H, EDC4, ARPC5L, PRKCB, PAFAH2, WDTC1, MAPRE3, FAM114A2, CITED2, FER, BBOX1, COLQ, CD300A, LOC112694756, RAB5B, LINC02762, ZER1, IL10RA, ZNF394,
CDC20, KAT6A, PRAF2, UBE2L6, FBXO2, MXI1, ZNG1A, FAM53C, SACK1E, MRAS, ATOSB, PSMD13, ABHD17A, SLC12A6, SOWAHC, TAF12, TSG101, PIAS4, CLTB, S100A14, CYTH4, IST1, AP1B1, TMEM131, TYW2,
PRR13, SNAPC2, UNC13B, TPST2, ERC1, UBN1, FBXL18, RABGEF1, SLC35A3, TARS2, NPL, CORO1C, PPP1CC, MTOR, LDB2, KLK14, PRM2, ELL, LILRB5, VPS33B, SCN1B, RABAC1, CD81, CAPN5, PLA2G7,
RNF25, TOGARAM1, FFAR3, TRPM2, MEN1, TUBD1, APPBP2, PDZD7, BDNF, TMEM41B, KCNQ4, SLC52A2, SLC17A7, RPS26, LRCH4, DRC9, YBX2, SYT1, PLCB3, MN1, PCSK1N, APBB3, COX8A, ACTR6, MEF2D,
GAPVD1, BAZ1B, H2AC11, BAD, GAL3ST4, MARCHF2, HPCAL4, UNC45A, PCDH17, MEGF6, OPTN, RASL12, ARID5A, MATK, BORCS6, MECP2, KIF3B, FAAP20, RIC8A, ADGRE5, DCAF6, HECA, DMPK, CHRDL1, CCRL2,
ZHX3, KCNH4, CERS4, CACNA1B, KIAA0513, FBRS, GDPD5, UNC13A, CYP2A13, IL1B, RIPK1, H2AC25, SERPINB9, NCAPD2, FERRY3, UNC119, ERI3, VAC14, BAMBI, SMIM7, TRIM52, MKLN1, LZTR1, UBAP1, UBL3,
NUCB2, HPCA, FBXL6, PICK1, TM9SF2, SLC35E1, SLC31A1, KLHL1, PRLH, STAT4, RAP1B, SMPD3, SLC27A6, FSTL3, ZNF224, MBOAT7, TDRKH, KATNIP, ABCB8, EMC3, QRICH1, EFCAB14, TCF15, TMOD1, ATXN2,
SH3D19, RBM6, ATP6V0E1, OSBPL2, RARA, VAMP4, TP53BP1, LRRC36, TMEM134, ACAD8, SAR1B, RAB4A, DPY19L4, RGS9BP, CWC25, NYNRIN, CEP70, NAB2, GFRA1, RTF2, MAPK8IP3, EBNA1BP2, PEX3, HCCS, SOX15,
DNAAF8, DDN, OXCT2, HTATIP2, MIOS, AFTPH, ARHGAP35, NME7, MARK4, DOK7, STIL, IPPK, ARMH3, KLK1, CREG1, AGPAT4, DCAF15, ARAP1, CRYM, NAA40, ADIPOR2, PLPPR2, PLA2G4B, RNF167, PINK1,
CYTH3, TRAF6, TANC2, MFN1, NDUFS7, TBCCD1, SZT2, LTB4R, SPTLC2, NDUFS8, SCAMP5, TCFL5, RNMT, GIPC1, CFAP45, IFT20, FUT7, FGFBP1, EXOC2, MEF2B, IRF8, RBM8A, SLAMF1, CD38, OCEL1,
TLK2, SIX1, P2RX1, CIB2, UBTD1, TCEAL2, MUL1, MAPK9, PKD1, KLHL24, CRTC3, SLC25A5, TEC, DBNDD2, KLF13, ICAM1, SEC61A2, RNF13, GAB2, HSFX2, LSM14B, ZNF45, LMF1, MACF1, UBR5,
PIP4K2A, YY1AP1, DOHH, PRRC2A, MON1B, PALM, UBE2Q1, TNRC6B, MPPED2, BBC3, ADGRE2, VPS11, TMEM59L, DDX23, TBX19, FAT2, CREM, NFKBIL1, GRM3, FRG1, SYP, CHST12, AP5Z1, UBAP2L, SLC50A1,
NCALD, PIK3R2, CCDC57, SF3B5, NXF2B, PTAFR, AKR7A2, NFATC2IP, TBC1D17, DHX40, DOK3, BPHL, PLEKHH3, GRINA, NXF3, CCSER2, LUZP1, TTYH1, SLC38A12, ZKSCAN5, NPHS1, CDC45, PITX3, DEF8, CLDN10,
EXOC3, DDX10, RPRD1A, IFT88, BBS4, DNAI1, CHMP1B, ATP1B2, TBXA2R, AKAP3, SUSD4, GADD45G, GTF3C1, COX7A2L, INTS11, ICE1, KIF17, ICAM5, CRABP2, COX6A1, IL11RA, IL3RA, SHC1, POLR2G, SUPT5H,
WIPI1, RNF19B, DNALI1, GDE1, ERCC2, UBA52, MICB, CLCN7, ACBD4, MAP2K2, SMPD1, NCDN, TUSC2, ABI1, NLRP2B, ELOVL4, LIN7B, PDLIM3, BCCIP, RING1, FAM222B, DGCR2, ESS2, BSG, CATSPERH,
GNAI1, SCNN1D, CSNK1G3, ZNF14, YTHDF1, PRR36, HPGD, CYB561, HIC1, ASB8, ADAT1, PER3, SPINT2, CREB3L2, FAM107A, BLM, FAM110D, SGMS1, CHUK, REX1BD, TBX4, ACSBG1, BBS1, SEMA3F, COPE,
DENND4C, MRS2, PRPF4, SEPTIN10, SMG6, CDK20, NAT8, GNAL, CDK5R2, CLDN3, EML1, SMURF2, ZBTB40, ARHGAP8, DGKQ, KCNIP1, TCF7L1, LAPTM4B, GPATCH1, TPCN1, TREX2, KANK3, APH1B, NTSR1, OSR2,
RUNDC3A, MAN2B1, CGB8, LOC107986346, IQCE, ZNF506, CDK2AP2, MGST3, NFKB2, STX7, INTS8, BBS7, IDUA, PIAS1, TRIP4, WBP1L, GBA1, METRN, LGALS1, DAD1, ARL8B, STX6, RLF, SYT12, MADD,
THSD1, ZNF34, TWF2, DRC11, REC8, RAB1B, NPRL3, MAP2K1, MEF2A, KIAA0930, PTGDS, GLB1L, RPA3, JPH2, NXPH4, CDKL3, ISG20L2, RGS10, PHF7, TJP3, GBX1, SLC24A3, SPSB1, ZSWIM8, HOXD1

Decreased expression (745):
NT5DC2, KEAP1, LDHD, CDKN1B, ETFB, PCBD1, MYC, ADI1, HMGA2, PLK1, CD320, TIMM9, CNDP2, PLOD3, PCCB, CDK4, CCDC86, UBE2C, SLC5A6, PSMG1, TCTN1, TLCD3A, FOSL1, LPGAT1, RPIA,
PCNA, SPAG7, NFKBIA, CCNA2, B4GAT1, ECH1, C5, TRIB3, SUV39H1, DSG2, SLC35F2, IGF2BP2, CCNB2, FGFR4, SQOR, DCTD, HEATR1, GLOD4, LRRC41, UGDH, DECR1, RRAGA, FBXO7, DHRS7, BMP4,
CCNB1, HSD17B11, PLEKHJ1, IGFBP1, BDH1, PCK2, RAP1GAP, ACAA1, CRYZ, SCCPDH, PGAM4, IARS2, MAPK13, ITGB5, NUP85, CDK1, GBE1, CHEK1, COPS7A, ASGR2, TMEM109, PROS1, LSM6, APOA2, APOH,
MICALL1, TSPAN4, PYCR1, FIS1, SENP6, PPP2R3C, PAICS, MRPS16, SOAT2, ANXA7, LOC124907782, ITIH2, AHSG, PGM1, PUF60, TSPAN6, ZNF274, TLE1, TEAD4, PSMB10, NNT, USP22, RBM15B, FOXM1, ZW10,
PPARG, ASPSCR1, SRMS, TMEM97, NSMAF, AMBP, UBE2E3, SMAD3, ATIC, HJURP, SHMT2, TTC19, EEF1E1, FXN, ARSL, CHPT1, GTPBP8, TNFRSF21, POLR2I, ZWINT, GNAS, CASP7, C1QBP, TARBP1, ERBB3,
MYLK, ENOPH1, FAIM, F5, DUT, DPH2, MRPL12, APOB, PHF2, SEC23A, ERBB2, TXNDC5, GNPDA1, TPM1, NCK2, YBX3, UFC1, NUP88, SERPINA7, ADORA2B, HEBP1, LMNB1, HPD, KIF15, HADH,
CPB2, KYAT3, MZT2A, LRRC61, PON2, SGSH, ASGR1, MZT2B, WDR12, NUCKS1, EPS8L3, ANP32B, ACOT2, KANK1, THOC1, VGLL4, MRPS2, HTR1F, SERPINC1, ACOD1, HSPD1, LAMC1, NDUFB2, KRCC1, FBF1,
GTPBP6, CKAP4, CAPZA1, S100A4, HAT1, SLCO1B3, GNG5, NR2F6, LAMB1, IFRD2, SORD, A1CF, RHEB, SERPIND1, HDAC2, ABHD14A, SSBP1, MEX3C, TATDN2, CLEC11A, CNPY3, PARP4, VTN, OXCT1, BIRC2,
LSM5, NID2, MPDU1, GAS2, SMIM10L1, TIMCC, SPRY2, EEF1AKMT3, EIF5, RBM10, HMGB2, PSMA3, AURKA, ORM2, CDC25A, SLC39A1, MRPL19, SACM1L, CARS2, VCAN, CASD1, MCM3, IPO5, MRPL3, WEE1,
CDCA3, ELOVL6, SUCLG2, SPIN2B, TPGS2, RRP12, MRPL15, MRPS18B, RIOX2, FHL2, SPTAN1, ALDH3A1, ANXA6, RCC1L, POLR3D, CMAS, SMAGP, FGG, UBE2E1, DNAJC2, NCSTN, TNPO1, HSPE1, TOMM34, IGF2BP3,
MLST8, TF, RBX1, TIMELESS, TSHR, INAVA, REEP5, C1RL, CEBPA, S100A13, GSTO1, SREK1, SEPHS1, DEK, SYPL1, RTCA, MRPL24, MTR, ASB9, TMED5, ZZZ3, RELN, PSAT1, PFKL, REPIN1,
EXOSC8, FST, NOP14, SUMO4, MGST2, APOC3, RBFA, ZMYND11, PSMA4, SERPINF2, AURKB, CYP1A2, QTRT1, PTPRK, AGMAT, LYRM1, ARHGDIB, SERPINA1, COL9A3, TOR1A, ENOSF1, MTHFD1, NME1, ATXN10, CCDC90B,
TCEAL4, GALNT11, MTF2, DEAF1, ANKRD44, NETO2, ABCG5, FGA, IHH, GBP2, FOXA2, NPM3, CDK6, CCND1, TNS3, NLE1, SLC2A2, HOXB9, RNF128, FGB, CRIPTO3, KIF11, ZNHIT6, MYBL2, HMGCS1,
TGIF1, P3H3, PACSIN3, ADSS2, ZBED1, CYP2C9, GTF2IRD1, THYN1, DICER1, NUP54, MSRA, WDR7, ATP5ME, IBTK, MTARC1, RAB11FIP2, MGAT4B, RNF43, XRCC6, PNO1, PMF1-BGLAP, ADSL, ERO1A, PTGFR, STAG2,
DAZAP1, TFDP1, C8A, PHGDH, SNRPE, HOXA5, RBM7, PDCD2, MAIP1, FAM216A, CMPK1, RBP4, MAPK1IP1L, FABP1, PTS, LGR5, CHAD, SORBS3, POLR3E, ANXA5, DHFR, BARD1, NID1, SCRN1, TRIOBP,
ALDH18A1, ANXA1, SRSF4, VDAC1, RAN, WTAP, LAD1, SLC43A1, EFNA4, ZFP69B, DTL, GNL3, MAT1A, HMGB1, SEPTIN8, TOP2A, FCN1, CRTAP, ORM1, HIF1A, IDE, STEAP1, NRIP1, VIL1, MRPL39,
AK6, PTCD3, LANCL2, SCUBE2, PHF11, CPNE2, PHF10, MANEA, ARB2A, NCAPG2, TM4SF1, ITIH3, MLH1, SYNCRIP, MXRA8, CX3CL1, PHB2, COL18A1, MRPL23, NENF, RCN1, COMMD10, DLK1, FLOT2, CYP1A1,
TTF2, PUS7, APOA1, ALCAM, MAGEL2, RPS6KA3, SSRP1, CFI, PEX10, ATXN1, ERLIN1, SNX5, PTX3, GCHFR, TYMS, TFAP4, GBP1, HLF, IRAK1, DNAJB2, SYBU, CSE1L, GJD2, UBA2, HNRNPA3,
PPM1F, THOC7, FADD, MBNL1, STEAP3, ALG5, RWDD3, NME2, BPNT1, SLC35G2, PCBP1, PUS1, PEBP1, WWC2, OXA1L, SIRPG, PTPN14, CA5A, GPX2, TTR, DUSP3, TIMM8B, VTI1B, SEPTIN9, MRPS7,
PIGK, SMCO4, HLA-DRB4, PROX1, PCOLCE, SDC2, QTRT2, CNPY2, PKIG, MCM7, SPARC, CTDNEP1, WDR43, DEGS1, ADH6, NFE2L3, CHD1L, NDUFB4, CYREN, ACADVL, ELP5, BHLHE40, SRP9, TNN, SRSF7,
PSMB6, MRPS31, CD99, SELENOF, CNIH1, APOM, EML4, AGK, CTPS2, XPO1, PSMC1, RAD23B, CUL1, MYBBP1A, EPCAM, FAT1, PIMREG, ZNF232, ACSS3, PNRC2, ALDH5A1, NES, MSANTD2, ABT1, NDUFV2,
STC2, DNPH1, SERPINF1, SMYD2, LRFN4, MBL2, ACADM, PDLIM2, SOX5, RPH3AL, SLC25A13, FN1, SRPX, NIT2, TSEN2, BTN3A2, ZBTB38, USP11, SULT2A1, ZNF32, TSC22D1, DPYSL2, BNIP3, TXNDC15, TCHH,
USP7, RBMX, MYD88, SPATA20, STK25, BIRC5, NDUFA9, ARF5, ADH1A, NVL, SAA4, METTL1, SERPINA10, IBSP, NR1H4, TIMM13, POLR1G, MRPS35, CDK2AP1, CAMK2N1, MRPL58, MRPS33, UGT1A10, PDIA5, CCL15,
TM2D3, CRYBG1, DARS1, ZC3H14, WSB2, SLC25A40, PEG3, NDUFAF4, HDDC2, PDHB, CADPS2, NFE2L2, SH3GLB1, DCAF17, GRID1, SETMAR, MPO, ANGPTL8, RRM2, ST20-MTHFS, CCR8, COMT, ITGAE, SLC2A1, GCLM,
ABCD3, ARHGEF6, LIF, NMI, PTMA, MMP7, CNBP, CFHR2, IGF2, FASTKD2, MEFV, SLC25A2, OIP5, TACC3, CXCL8, RNASE2, TG, HPR, ATP5F1A, TNIP2, APOBEC3A_B, EPB41L4B, MTMR2, TRIM66, SNRPG,
MORC4, NAP1L1, ANK3, PPP2R1A, SRPK1, BACE1, IDH1, PFAS, ATRAID, NLRX1, MAD2L1, CA9, CXADR, PLOD2, MAGED4B, TRAF1, DUSP9, TPX2, RUNX2, ACYP2, NEK3, XPO7, HACD1, SRSF8, RPN1,
CUL5, DUOX2, SPAG4, FNDC3B, SCAND1, TWSG1, CYP2C19, DSCC1, KCTD3, SNTB1, TBCA, PPIH, TNFAIP6, BYSL, FKBP10, GGH, CDO1, CNIH4, GATB, HNRNPDL, DNAJC15, F9, MANSC1, POP7, SLC17A2,
RDX, VAV3, CD1B, COXFA4L2, GDF15, CYBRD1, CD1E, GLMN, TNFSF18, ACTR3, ATP5MF, IGSF1, ABCC2, PPP4R1, CST3, MATN3, SNRNP40, GINS3, KCNE2, GTF2I, LTBR, GSR, POU2AF1, NEUROD6, ZNF282,
TMED1, TRAM2, MTO1, RANGRF, AASDHPPT, NUDT15, TGFBI, GPR35, SCAF8, ADH1C, MRPS27, CTBP1, INHBB, CLDN1, HPX, TERT, UFL1, TTC27, AMBN, ANXA10, DPYD, NOX1, INPP1, NME4, SRSF3,
OGFOD3, BORA, MTHFD2, TAF9, MMP8, JADE1, KRT15, PPIE, HINT1, SELENOP, IVD, UCK2, LOX, ARHGEF28, CCNH, TCEAL1, CARHSP1, GTSE1, CTDSP1, PGC
